Gene set: BRD-K38615104_-666_HEPG2_6.0_h_10.0_um
Species: Homo sapiens
Database: Harmonizome dataset LINCS L1000 CMAP Signatures of Differentially Expressed Genes for Small Molecules
Set type: small molecule perturbation
Association: gene-small molecule associations by differential expression of gene following small molecule perturbation
Measurement: gene expression by L1000 assay

Increased expression (65):
1060P11.3 ADAM28 ALCAM ALOX5 ANXA1 CAV1 CD163 CFH CHI3L1 CLIC4 COL11A1 COL3A1 CPD CXCL10 CYBRD1 DKK3 DNASE2 EFEMP1 EIF2S3 EMP1 FHL1 FTH1 GALNT12 GALNT7 GPM6A
GPNMB H1-2 H2BC5 HDAC9 IDO1 IGFBP5 ITGBL1 KCNJ2 KCNMA1 KRT4 MFAP5 MME MUC16 MXRA5 NMU NRP1 PDE4DIP PFKM PLAU PTGIS PTN RTN3 RUBCNL S100A8 S100A9
SCARB2 SCD SCNN1A SERPINA1 SERPINE2 SLC39A8 ST6GALNAC5 TCF4 THBS2 THY1 TIMP3 TMPRSS3 TSPAN7 TUSC3 VIM

Decreased expression (123):
- SESN1 (sestrin 1)
- CDCA4 (cell division cycle associated 4)
- SFN (stratifin)
- MT1X (metallothionein 1X)
- NXT1 (nuclear transport factor 2 like export factor 1)
- PBK (PDZ binding kinase)
- ARL6IP1 (ARL6 interacting reticulophagy regulator 1)
- BTG1 (BTG anti-proliferation factor 1)
- NET1 (neuroepithelial cell transforming 1)
- CDKN2AIP (CDKN2A interacting protein)
- MARCKS (myristoylated alanine rich protein kinase C substrate)
- RRAGA (Ras related GTP binding A)
- CDR2 (cerebellar degeneration related protein 2)
- IER2 (immediate early response 2)
- WEE1 (WEE1 G2 checkpoint kinase)
- AURKA (aurora kinase A)
- BAMBI (BMP and activin membrane bound inhibitor)
- DPH2 (diphthamide biosynthesis 2)
- IER3 (immediate early response 3)
- H2AX (H2A.X variant histone)
- TBX3 (T-box transcription factor 3)
- PLK1 (polo like kinase 1)
- GEMIN4 (gem nuclear organelle associated protein 4)
- MYC (MYC proto-oncogene, bHLH transcription factor)
- DUSP6 (dual specificity phosphatase 6)
- DHRS2 (dehydrogenase/reductase 2)
- THAP11 (THAP domain containing 11)
- RANBP2 (RAN binding protein 2)
- CYP1A1 (cytochrome P450 family 1 subfamily A member 1)
- DLGAP5 (DLG associated protein 5)
- TGIF1 (TGFB induced factor homeobox 1)
- MBNL2 (muscleblind like splicing regulator 2)
- HOPX (HOP homeobox)
- DNAJB1 (DnaJ heat shock protein family (Hsp40) member B1)
- MALT1 (MALT1 paracaspase)
- SACS (sacsin molecular chaperone)
- ISG20L2 (interferon stimulated exonuclease gene 20 like 2)
- AQP3 (aquaporin 3 (Gill blood group))
- DDIT4 (DNA damage inducible transcript 4)
- LSG1 (large 60S subunit nuclear export GTPase 1)
- SOX4 (SRY-box transcription factor 4)
- POLE2 (DNA polymerase epsilon 2, accessory subunit)
- CEBPB (CCAAT enhancer binding protein beta)
- CEBPA (CCAAT enhancer binding protein alpha)
- RRS1 (regulator of ribosome synthesis 1)
- CASP7 (caspase 7)
- UTP3 (UTP3 small subunit processome component)
- ID2 (inhibitor of DNA binding 2)
- PLIN2 (perilipin 2)
- KRT17 (keratin 17)
- NGDN (neuroguidin)
- DKK1 (dickkopf Wnt signaling pathway inhibitor 1)
- AHR (aryl hydrocarbon receptor)
- ECD (ecdysoneless cell cycle regulator)
- WDR82 (WD repeat domain 82)
- F2RL1 (F2R like trypsin receptor 1)
- EFNA1 (ephrin A1)
- CENPA (centromere protein A)
- RPL36AL (ribosomal protein L36a like)
- SETD5 (SET domain containing 5)
- VGLL4 (vestigial like family member 4)
- KEAP1 (kelch like ECH associated protein 1)
- SMAD3 (SMAD family member 3)
- FASTKD5 (FASTK mitochondrial RNA regulator 5)
- SERPINB5 (serpin family B member 5)
- BST2 (bone marrow stromal cell antigen 2)
- TMEM11 (transmembrane protein 11)
- PPFIBP2 (PPFIB scaffold protein 2)
- ID1 (inhibitor of DNA binding 1)
- CCNA2 (cyclin A2)
- TBP (TATA-box binding protein)
- FOXO1 (forkhead box O1)
- TBC1D4 (TBC1 domain family member 4)
- CTSH (cathepsin H)
- CITED2 (Cbp/p300 interacting transactivator with ED-rich tail 2)
- CDC6 (cell division cycle 6)
- CDKN1A (cyclin dependent kinase inhibitor 1A)
- ASF1A (anti-silencing function 1A histone chaperone)
- HEXIM1 (HEXIM P-TEFb complex subunit 1)
- KDM5D (lysine demethylase 5D)
- NRIP1 (nuclear receptor interacting protein 1)
- CEBPZ (CCAAT enhancer binding protein zeta)
- SMAD7 (SMAD family member 7)
- MAP3K4 (mitogen-activated protein kinase kinase kinase 4)
- NUP62 (nucleoporin 62)
- KDM3A (lysine demethylase 3A)
- NFKBIA (NFKB inhibitor alpha)
- SUV39H1 (SUV39H1 histone lysine methyltransferase)
- HMOX1 (heme oxygenase 1)
- HSPA8 (heat shock protein family A (Hsp70) member 8)
- NFIL3 (nuclear factor, interleukin 3 regulated)
- RRAS2 (RAS related 2)
- HSPH1 (heat shock protein family H (Hsp110) member 1)
- NUP98 (nucleoporin 98 and 96 precursor)
- HMGCS1 (3-hydroxy-3-methylglutaryl-CoA synthase 1)
- HSPA1A (heat shock protein family A (Hsp70) member 1A)
- IGKV1-5 (immunoglobulin kappa variable 1-5)
- IER5 (immediate early response 5)
- AVPI1 (arginine vasopressin induced 1)
- XBP1 (X-box binding protein 1)
- PLK2 (polo like kinase 2)
- RHOB (ras homolog family member B)
- DNAJA1 (DnaJ heat shock protein family (Hsp40) member A1)
- CDKN1B (cyclin dependent kinase inhibitor 1B)
- FOSL1 (FOS like 1, AP-1 transcription factor subunit)
- CDC25A (cell division cycle 25A)
- STK17A (serine/threonine kinase 17a)
- RNMT (RNA guanine-7 methyltransferase)
- SLC19A2 (solute carrier family 19 member 2)
- TUBA4A (tubulin alpha 4a)
- KIF20A (kinesin family member 20A)
- SLC6A14 (solute carrier family 6 member 14)
- ADGRG6 (adhesion G protein-coupled receptor G6)
- HES1 (hes family bHLH transcription factor 1)
- DUSP7 (dual specificity phosphatase 7)
- MSH6 (mutS homolog 6)
- TOB2 (transducer of ERBB2, 2)
- RIOK2 (RIO kinase 2)
- TGFBR3 (transforming growth factor beta receptor 3)
- PRP4K (pre-mRNA processing factor kinase PRP4K)
- TRAM2 (translocation associated membrane protein 2)
- CEP76 (centrosomal protein 76)
- PRPF4 (pre-mRNA splicing tri-snRNP complex factor PRPF4)
